Organism: Homo sapiens
Source: Enrichr library RNAseq Automatic GEO Signatures Human
Set type: genes differentially expressed between conditions of a GEO RNA-seq study

Up-regulated or higher (250):
AARS2, ACVR2B, ADAMTS9, ADGRG1, ADNP, AIF1L, AKAP12, ALDH3B2, ANP32A, AP1G2, ARHGAP27, ARHGAP32, ARHGEF16, ARHGEF19, ARID3A, ARRDC1, ASAP2, ATF3, ATXN7L3, B4GALNT4, BCAT1, BMF, BMP7, BNIPL, BOK,
BZW2, CAB39L, CAMSAP3, CAPG, CARM1, CCDC8, CCDC85C, CD9, CDC42BPG, CDH1, CDIN1, CDK16, CELSR1, CERS4, CERS6, CHD3, CHRM3, CLDN4, CNTN4, COBLL1, COL16A1, COL18A1, COL1A1, CPS1, CRABP2,
CRISPLD1, CTB-147C22.3, CUEDC1, CYB5A, CYRIA, DCN, DDR1, DOT1L, DSC2, DSG2, DSP, DUSP16, EFNB2, EFS, ELF3, EPB41L4A, EPHA1, EPHB3, EPN3, ERBB2, ERBB3, ESRP2, EVL, F11R, FAAH,
FAM110A, FAT2, FBN2, FKBP4, FLOT1, FLRT3, FREM2, FYN, GATA3, GNAI1, GPR143, GRHL3, GSE1, HES4, HMGN3, HSPB1, HSPB8, ICOSLG, IGF2, IGF2BP2, IGSF9, IL1R1, INAVA, IRX2-DT, ISYNA1,
JUP, KANK1, KDF1, KHNYN, KLF10, KLF6, KNOP1, KREMEN1, KRT17, KRT19, KRT8, KRT80, LAMB3, LITAF, LLGL2, LRRC1, LRRC7, LSR, LTBP1, MAP3K1, MAP7, MAPK13, MARK2, MEIS1, MEIS2,
MEST, MINK1, MKNK2, MTCL1, MTSS2, MYO5B, NAPRT, NAV2, NBEAL2, NECTIN4, NET1, NFKBIA, NOTCH3, NR2F2, NSG1, NT5DC2, NXN, NYNRIN, OCLN, P2RY2, PAK1, PALM, PARD3, PBX2, PCDH1,
PCDHA4, PDGFD, PEG10, PEX6, PHGDH, PI4KAP1, PI4KAP2, PIM3, PITPNM3, PKP3, PLCXD1, PLEKHA5, PLEKHH3, PLS3, PLXNA2, PPL, PPP1R13L, PPP1R37, PPP2R2B, PPP6R1, PRKCZ, PRODH, PROM2, PSD4, PTGES,
PTPRF, PWWP3B, QPRT, RAI1, RALGDS, RALGPS1, RALGPS2, RASSF7, RBBP8NL, RBM47, RGL2, RHOU, RNF43, RP11-159J3.1, RP11-350D17.3, RP11-371A22.1, RPL13P12, RPS6KB2, SATB1, SBK1, SCD5, SEMA3F, SEMA4A, SERINC5, SH3BP1,
SH3GLB2, SHROOM2, SLC16A10, SLC16A13, SLC16A5, SLC24A3, SLC2A3, SLC45A3, SMIM5, SMTNL2, SORCS2, SOX13, SOX21, SPINT2, SPTBN2, SSBP2, ST14, STARD10, STK26, SYTL1, TANC2, TDRP, TEAD3, TECR, TFAP2A,
THOC6, THRB, TIAM1, TJP3, TLE3, TMC6, TMEM54, TMEM63A, TMEM79, TMPRSS13, TNC, TNFSF15, TRIM24, TSC22D2, TSC22D4, UPK2, VWA1, WNT3, WNT4, WNT6, ZMIZ1, ZNF395, ZNF703, ZNF704, ZNRF3

Down-regulated or lower (250):
ABCA17P, ABCC3, AC009237.8, AC027612.6, ACP2, ACSL4, ACVR1, AFAP1, AKR1C1, AKR1C3, AL589743.1, AL592183.1, AMACR, ANK1, ANKH, ANKRD34C, ANTXR1, ANXA5, AOPEP, APBB2, APP, ARID5B, ARMC9, ATP10D, AZIN2,
B3GNT7, BACE1, BCL2L13, BHMT2, BMP3, C12orf75, CA3, CACNA1A, CAT, CCDC144BP, CCN2, CD14, CDC42BPA, CDC42EP2, CDH2, CEMIP, CHPF, CHST6, CHST7, CLDN11, CLSTN2, COL12A1, COL4A3, COL8A1, COL8A2,
COLGALT2, COX7A1, CREBL2, CRIM1, CRYZ, CTNNAL1, CTSA, CYP4V2, DAB2, DIRAS3, DNAH8, DPYD, DPYSL3, DRP2, DYNC1I1, EFEMP1, ELOVL5, ENO1, EOGT, EPB41L2, EPHX4, ERAP2, ERCC6, ERG, EXT2,
F8, FAP, FAS, FAT1, FBN1, FBXO10, FGF10, FGF7, FHL2, FICD, FRG1BP, FRG1CP, FRY, GALNT1, GALNT10, GDF7, GLRX, GLS, GMDS, GNS, GSTM1, HEG1, HPS5, HSPB2-C11orf52, IL13RA1,
ISCU, ITGA3, ITGBL1, ITPR1, ITSN1, KCTD4, KDELR3, KIAA0040, KLHL25, LDLRAD4, LINC02693, LOXL1, LTBP2, MACF1, MAGI3, MAP1A, MAPRE2, MARCHF3, MATN3, MEGF10, MGARP, MME, MMP24, MOCS1, MPP1,
NAALADL1, NACC2, NAV1, NCOA7, NDUFC1, NEB, NHERF2, NIPAL2, NNMT, NQO1, NTN1, OGFRL1, OR51E2, PAMR1, PBXIP1, PC, PCDHGA12, PCDHGA2, PCDHGA4, PCDHGA6, PCDHGA9, PDLIM5, PDPN, PEA15, PEAK1,
PEG3, PHACTR2, PIK3CD, PIP5K1B, PITX2, PLA2G4A, PLCD3, PLCD4, PLOD2, PLXDC2, POU6F2, PPP1R3C, PRDX6, PROCR, PROSER2, PSAP, PTCHD3P1, PTGS2, PTPRM, PTTG1IP, QPCT, RASL11A, RASSF3, RBMS3, RECK,
RETSAT, RFLNB, RGS5, RIPOR2, RP11-111F5.5, RP11-219A15.1, RP11-467L13.5, RPS6KA6, SDC2, SDR42E1, SEMA3C, SERPINI1, SHC4, SHOX, SLC16A2, SLC20A1, SLC22A4, SLC26A4, SLC2A6, SLC46A3, SLC4A11, SLC4A4, SLC9A7, SMIM10, SMPD1,
SNX30, SQOR, SQSTM1, SRPX2, SULF2, SUSD2, SVEP1, SYNE1, SYNPO, SYT12, TBX2, TEX15, TFAP2B, TGFB1, TGFB2, THBD, TIMP1, TIMP2, TLR4, TM2D2, TM4SF1, TMEM160, TMEM87B, TMX3, TNFRSF11B,
TRAM2, TRIM4, TSPAN3, TSPYL5, TTL, TXNRD2, TYW3, UGGT2, USP32P2, VDR, VEPH1, VPS41, WLS, WNK4, WNT5B, WWTR1, ZDHHC14, ZFHX4, ZNF106, ZNF248, ZNF280D, ZNF680, ZNF736, ZP4, ZXDA

Gene set: Directed Embryonic Corneal Cell-Like GSE81474 1
Study: GSE81474
